Prestwick-1080-3796
Homo sapiens, Harmonizome dataset CMAP Signatures of Differentially Expressed Genes for Small Molecules

Set type: small molecule perturbation
Association: gene-small molecule associations by differential expression of gene following small molecule perturbation
Measurement: gene expression by microarray

Increased expression (99):
- A4GALT (alpha 1,4-galactosyltransferase (P1PK blood group))
- ACAA2 (acetyl-CoA acyltransferase 2)
- ADD2 (adducin 2)
- AKT2 (AKT serine/threonine kinase 2)
- ALDOB (aldolase, fructose-bisphosphate B)
- APOB (apolipoprotein B)
- ASTN1 (astrotactin 1)
- ATN1 (atrophin 1)
- BTN3A2 (butyrophilin subfamily 3 member A2)
- CACNG4 (calcium voltage-gated channel auxiliary subunit gamma 4)
- CAVIN1 (caveolae associated protein 1)
- CBLC (Cbl proto-oncogene C)
- CCR4 (C-C motif chemokine receptor 4)
- CD53 (CD53 molecule)
- CDKN1C (cyclin dependent kinase inhibitor 1C)
- CHRNA2 (cholinergic receptor nicotinic alpha 2 subunit)
- CLTC (clathrin heavy chain)
- COPG2IT1 (COPG2 imprinted transcript 1)
- CREBZF (CREB/ATF bZIP transcription factor)
- CTNNA2 (catenin alpha 2)
- CYLD (CYLD lysine 63 deubiquitinase)
- DOP1A (DOP1 leucine zipper like protein A)
- EFR3B (EFR3 homolog B)
- EML2 (EMAP like 2)
- ENG (endoglin)
- EPM2A (EPM2A glucan phosphatase, laforin)
- FLT3LG (fms related receptor tyrosine kinase 3 ligand)
- GATM (glycine amidinotransferase)
- GPR85 (G protein-coupled receptor 85)
- GRK4 (G protein-coupled receptor kinase 4)
- GZMK (granzyme K)
- HEG1 (heart development protein with EGF like domains 1)
- HERC3 (HECT and RLD domain containing E3 ubiquitin protein ligase 3)
- HIC2 (HIC ZBTB transcriptional repressor 2)
- HLA-DRB4 (major histocompatibility complex, class II, DR beta 4)
- HR (HR lysine demethylase and nuclear receptor corepressor)
- IFFO1 (intermediate filament family orphan 1)
- KANSL3 (KAT8 regulatory NSL complex subunit 3)
- KCNS1 (potassium voltage-gated channel modifier subfamily S member 1)
- KIF21B (kinesin family member 21B)
- KRT19P2 (keratin 19 pseudogene 2)
- KRT24 (keratin 24)
- LAMA4 (laminin subunit alpha 4)
- LGSN (lengsin, lens protein with glutamine synthetase domain)
- LINC02249 (long independently transcribed non-coding RNA 2249)
- LOC284244
- LOXL2 (lysyl oxidase like 2)
- LPL (lipoprotein lipase)
- LRP4 (LDL receptor related protein 4)
- MAP2K7 (mitogen-activated protein kinase kinase 7)
- MBD2 (methyl-CpG binding domain protein 2)
- MGAT3 (beta-1,4-mannosyl-glycoprotein 4-beta-N-acetylglucosaminyltransferase)
- MTSS1 (MTSS I-BAR domain containing 1)
- MUC3B (mucin 3B, cell surface associated)
- MYL10 (myosin light chain 10)
- MYOZ1 (myozenin 1)
- NEK1 (NIMA related kinase 1)
- NPHP1 (nephrocystin 1)
- NPTX2 (neuronal pentraxin 2)
- NUP54 (nucleoporin 54)
- OR12D3 (olfactory receptor family 12 subfamily D member 3)
- OR7A17 (olfactory receptor family 7 subfamily A member 17)
- PAPPA (pappalysin 1)
- PCDHB3 (protocadherin beta 3)
- PDE3B (phosphodiesterase 3B)
- PNMA8A (PNMA family member 8A)
- POU3F2 (POU class 3 homeobox 2)
- POU3F4 (POU class 3 homeobox 4)
- PRKAR1B (protein kinase cAMP-dependent type I regulatory subunit beta)
- PRKN (parkin RBR E3 ubiquitin protein ligase)
- PYHIN1 (pyrin and HIN domain family member 1)
- RAB6A (RAB6A, member RAS oncogene family)
- RAB9BP1 (RAB9B, member RAS oncogene family pseudogene 1)
- RB1 (RB transcriptional corepressor 1)
- RGS9 (regulator of G protein signaling 9)
- RPS4Y1 (ribosomal protein S4 Y-linked 1)
- SCN3B (sodium voltage-gated channel beta subunit 3)
- SFTPB (surfactant protein B)
- SKIL (SKI like proto-oncogene)
- STAT2 (signal transducer and activator of transcription 2)
- SULT4A1 (sulfotransferase family 4A member 1)
- SYMPK (symplekin scaffold protein)
- SYN3 (synapsin III)
- TBC1D2 (TBC1 domain family member 2)
- TBKBP1 (TBK1 binding protein 1)
- TBX21 (T-box transcription factor 21)
- TBX6 (T-box transcription factor 6)
- TFPI (tissue factor pathway inhibitor)
- TLR8 (toll like receptor 8)
- TP63 (tumor protein p63)
- TRIM29 (tripartite motif containing 29)
- TRIM3 (tripartite motif containing 3)
- TTLL1 (TTL family tubulin polyglutamylase complex subunit L1)
- UBA7 (ubiquitin like modifier activating enzyme 7)
- WFDC1 (WAP four-disulfide core domain 1)
- WNT16 (Wnt family member 16)
- YIF1B (Yip1 interacting factor homolog B, membrane trafficking protein)
- ZMAT4 (zinc finger matrin-type 4)
- ZNF528 (zinc finger protein 528)

Decreased expression (95):
FAAP100, KDM8, PYCARD, LIPG, PLPPR1, TRAC, CIRSR, EPN1, ELSPBP1, ENTPD5, NOTCH1, SEC14L2, TUT1, CYTH3, PRSS22, C14orf93, H1-3, IL12A, TMEM8B, GREB1L, CUZD1, POLR1HASP, TH, NKX3-2, VEZT,
TSNAXIP1, CDADC1, MRPL44, SAYSD1, POMT2, FAM120C, CLSTN3, INF2, MCOLN3, REM1, GABARAPL1, KLHL25, DPF3, IRF2BP1, C1R, TRPM4, KRT4, VWA1, GPR21, IL22, H2BC14, NEK11, TUBG2, ZNF205, H4C1,
PRPH, THRB, FRS3, RPH3AL, NPFFR1, SPRYD7, NDNF, TLR2, COPZ2, FBXO31, LOC157562, PDK4, LHPP, ZNF219, FLVCR2, AP1G2, RPH3A, ARL15, HDAC11, NDE1, PAFAH1B2, THOP1, GMEB1, NHEJ1, DNM3,
TCEAL2, LOC390998, IFT70A, PIGZ, GRB7, PLEKHM2, AURKC, ZNF529, HDAC7, CAMKMT, DDX51, A1CF, CLUHP3, PRF1, UBOX5, AKR1C2, PAK3, CYB5R2, SCUBE3, KLHL36
